Organism: Mus musculus
Source: Enrichr library SysMyo Muscle Gene Sets
Set type: genes differentially expressed in disease samples or models against controls
Resource: http://sys-myo.rhcloud.com/

Down-regulated or lower (156):
A830052D11Rik, Abhd11, Ablim3, Ace, Adamts2, Adamts5, Adamtsl1, Adgrf5, Adgrg1, Adh1, Aff1, Akap1, Aldh9a1, Ankrd9, Aqp1, Asb2, B4galt1, Bmal1, Bmper, C1qtnf12, Ca4, Cav3, Cd74, Cebpb, Cish,
Col15a1, Col18a1, Col1a1, Col1a2, Col3a1, Col4a1, Col4a2, Col4a3, Col4a4, Col4a5, Col5a1, Col5a2, Col5a3, Col6a1, Col6a2, Col6a3, Col7a1, Coq10a, Cpeb1, Cytl1, Dapk1, Dglucy, Dhrs11, Dkk3, Dll1,
Dmpk, Dnajb5, Dock9, Dtx4, Dusp8, Esam, Fam110d, Fbln7, Fbn1, Fdx1, Flt1, Fndc5, Foxo1, Frat2, Gab1, Gm11451, Gm16055, Gm2a, Gpihbp1, Gpsm1, Gramd1a, Gramd2b, H2-Aa, H2-Ab1, Hfe,
Hpgd, Hr, Hspg2, Igdcc4, Itih5, Itpk1, Kank3, Kcnb1, Klf13, Klf9, Klhl30, Lama2, Lama3, Ldhd, Ldlr, Lims2, Loxl2, Lrp11, Magix, Meg3, Mertk, Mif4gd, Mlxip, Mmp14, Mmp2,
Naa40, Nid2, Nmb, Npc1, Nrep, P2rx5, P3h3, Pde2a, Penk, Pik3r1, Pkp4, Plin3, Plin4, Plvap, Pnck, Pnkd, Rbp7, Ppic, Ppp1r3c, Prkcd, Prrt1, Pxdn, Rab7, Ramp2, Rap1gap2,
Rasal2, Rasl11a, Rbm38, Scara5, Scn2b, Sh3d19, Slc16a3, Slc16a9, Slc38a4, Slc43a3, Slc9a2, Xdh, Sox18, Sparc, Spns2, Sult1a1, Tfcp2l1, Timp4, Tlcd3b, Tmem52, Trak1, Trp53inp2, Ube2t, Ucp3, Usp6nl,
Vasp, Vegfa, Vldlr, Vmp1, Vwf, Zbtb16

Gene set: MGS1468 Murine skel muscle 10mpkg prednisolone v WT E-MTAB-1765
Study: E-MTAB-1765
